Organism: Homo sapiens
Source: Harmonizome dataset CMAP Signatures of Differentially Expressed Genes for Small Molecules
Set type: small molecule perturbation
Association: gene-small molecule associations by differential expression of gene following small molecule perturbation
Measurement: gene expression by microarray

Increased expression (97):
- ETAA1 (ETAA1 activator of ATR kinase)
- WDR19 (WD repeat domain 19)
- GATA2 (GATA binding protein 2)
- WEE1 (WEE1 G2 checkpoint kinase)
- ZNF710 (zinc finger protein 710)
- WIZ (WIZ zinc finger)
- U2SURP (U2 snRNP associated SURP domain containing)
- SIPA1L3 (signal induced proliferation associated 1 like 3)
- TMSB4Y (thymosin beta 4 Y-linked)
- MST1 (macrophage stimulating 1)
- HS3ST3A1 (heparan sulfate-glucosamine 3-sulfotransferase 3A1)
- TMPRSS5 (transmembrane serine protease 5)
- TRPM3 (transient receptor potential cation channel subfamily M member 3)
- REPS2 (RALBP1 associated Eps domain containing 2)
- PCM1 (pericentriolar material 1)
- CBFB (core-binding factor subunit beta)
- MZT2B (mitotic spindle organizing protein 2B)
- MCC (MCC regulator of Wnt signaling pathway)
- MINDY1 (MINDY lysine 48 deubiquitinase 1)
- RPL14 (ribosomal protein L14)
- PRRC2B (proline rich coiled-coil 2B)
- NAP1L1 (nucleosome assembly protein 1 like 1)
- GJD2 (gap junction protein delta 2)
- KLHL24 (kelch like family member 24)
- EVPL (envoplakin)
- APOE (apolipoprotein E)
- KLHL27 (kelch like family member 27)
- ANK3 (ankyrin 3)
- CEACAM3 (CEA cell adhesion molecule 3)
- FGFR1 (fibroblast growth factor receptor 1)
- USP34 (ubiquitin specific peptidase 34)
- LIAS (lipoic acid synthetase)
- GCDH (glutaryl-CoA dehydrogenase)
- RNF144A (ring finger protein 144A)
- RNGTT (RNA guanylyltransferase and 5'-phosphatase)
- HIF1AN (hypoxia inducible factor 1 subunit alpha inhibitor)
- LIMK2 (LIM domain kinase 2)
- CNNM4 (cyclin and CBS domain divalent metal cation transport mediator 4)
- HMGN5 (high mobility group nucleosome binding domain 5)
- RHOQ (ras homolog family member Q)
- FBXW12 (F-box and WD repeat domain containing 12)
- RIOK3 (RIO kinase 3)
- DEK (DEK proto-oncogene)
- KIAA1549L (KIAA1549 like)
- ZNF107 (zinc finger protein 107)
- CRMP1 (collapsin response mediator protein 1)
- SLC23A2 (solute carrier family 23 member 2)
- DNAAF2 (dynein axonemal assembly factor 2)
- GTPBP1 (GTP binding protein 1)
- ATXN2 (ataxin 2)
- NUP214 (nucleoporin 214)
- ROBO4 (roundabout guidance receptor 4)
- CENPT (centromere protein T)
- CEND1 (cell cycle exit and neuronal differentiation 1)
- CREB1 (cAMP responsive element binding protein 1)
- CNMD (chondromodulin)
- ERAP1 (endoplasmic reticulum aminopeptidase 1)
- ORAI3 (ORAI calcium release-activated calcium modulator 3)
- LIMS2 (LIM zinc finger domain containing 2)
- MYL10 (myosin light chain 10)
- SPN (sialophorin)
- TMCC2 (transmembrane and coiled-coil domain family 2)
- KCNN4 (potassium calcium-activated channel subfamily N member 4)
- SAP18 (Sin3A associated protein 18)
- ARHGEF15 (Rho guanine nucleotide exchange factor 15)
- TSPAN15 (tetraspanin 15)
- CDKN2C (cyclin dependent kinase inhibitor 2C)
- BCL2L14 (BCL2 like 14)
- RGS19 (regulator of G protein signaling 19)
- PDE3B (phosphodiesterase 3B)
- CETN1 (centrin 1)
- MPHOSPH9 (M-phase phosphoprotein 9)
- ZC3H7B (zinc finger CCCH-type containing 7B)
- NKIRAS2 (NFKB inhibitor interacting Ras like 2)
- PLK4 (polo like kinase 4)
- CALD1 (caldesmon 1)
- DHRS2 (dehydrogenase/reductase 2)
- IKZF1 (IKAROS family zinc finger 1)
- THRB (thyroid hormone receptor beta)
- FAAP24 (FA core complex associated protein 24)
- MED13L (mediator complex subunit 13L)
- BMP1 (bone morphogenetic protein 1)
- GLE1 (GLE1 RNA export mediator)
- SVIL (supervillin)
- ITPR1 (inositol 1,4,5-trisphosphate receptor type 1)
- WWP1 (WW domain containing E3 ubiquitin protein ligase 1)
- STX1A (syntaxin 1A)
- DENND3 (DENN domain containing 3)
- KPTN (kaptin, actin binding protein)
- MFSD11 (major facilitator superfamily domain containing 11)
- PPP2R5B (protein phosphatase 2 regulatory subunit B'beta)
- TMEM156 (transmembrane protein 156)
- PTP4A1 (protein tyrosine phosphatase 4A1)
- CRCP (CGRP receptor component)
- TBCD (tubulin folding cofactor D)
- NUDT11 (nudix hydrolase 11)
- NPEPL1 (aminopeptidase like 1)

Decreased expression (98):
- UNC13B (unc-13 homolog B)
- PIGN (phosphatidylinositol glycan anchor biosynthesis class N)
- PSMC3 (proteasome 26S subunit, ATPase 3)
- TIMM17B (translocase of inner mitochondrial membrane 17B)
- WASHC3 (WASH complex subunit 3)
- PYCR3 (pyrroline-5-carboxylate reductase 3)
- NSMAF (neutral sphingomyelinase activation associated factor)
- SAP30L (SAP30 like)
- SURF2 (surfeit 2)
- RPP30 (ribonuclease P/MRP subunit p30)
- CEP85 (centrosomal protein 85)
- RBMS3 (RNA binding motif single stranded interacting protein 3)
- PPP4C (protein phosphatase 4 catalytic subunit)
- CARHSP1 (calcium regulated heat stable protein 1)
- TTC13 (tetratricopeptide repeat domain 13)
- NDUFA1 (NADH:ubiquinone oxidoreductase subunit A1)
- RUVBL2 (RuvB like AAA ATPase 2)
- MRPL35 (mitochondrial ribosomal protein L35)
- COASY (Coenzyme A synthase)
- PHKA1 (phosphorylase kinase regulatory subunit alpha 1)
- ZFAND3 (zinc finger AN1-type containing 3)
- H2BC9 (H2B clustered histone 9)
- RIC8A (RIC8 guanine nucleotide exchange factor A)
- HMGB3P1 (high mobility group box 3 pseudogene 1)
- CYB5R4 (cytochrome b5 reductase 4)
- DMTN (dematin actin binding protein)
- GLI3 (GLI family zinc finger 3)
- PLTP (phospholipid transfer protein)
- RBM7 (RNA binding motif protein 7)
- PLCD1 (phospholipase C delta 1)
- VAT1 (vesicle amine transport 1)
- CYP27B1 (cytochrome P450 family 27 subfamily B member 1)
- BCKDHA (branched chain keto acid dehydrogenase E1 subunit alpha)
- APLP1 (amyloid beta precursor like protein 1)
- HACD2 (3-hydroxyacyl-CoA dehydratase 2)
- CAPG (capping actin protein, gelsolin like)
- ATG9A (autophagy related 9A)
- DESI1 (desumoylating isopeptidase 1)
- WDR13 (WD repeat domain 13)
- MMACHC (metabolism of cobalamin associated C)
- ABCF3 (ATP binding cassette subfamily F member 3)
- BSG (basigin (Ok blood group))
- RUVBL1 (RuvB like AAA ATPase 1)
- PHB1 (prohibitin 1)
- ERCC2 (ERCC excision repair 2, TFIIH core complex helicase subunit)
- EVL (Enah/Vasp-like)
- RLIG1 (RNA 5'-phosphate and 3'-OH ligase 1)
- STIMATE (STIM activating enhancer)
- UBAC1 (UBA domain containing 1)
- CRIP2 (cysteine rich protein 2)
- OSGEP (O-sialoglycoprotein endopeptidase)
- SLC30A1 (solute carrier family 30 member 1)
- DRAP1 (DR1 associated protein 1)
- EIF2S3 (eukaryotic translation initiation factor 2 subunit gamma)
- NFKBIA (NFKB inhibitor alpha)
- POLD1 (DNA polymerase delta 1, catalytic subunit)
- MLST8 (MTOR associated protein MLST8)
- GLOD4 (glyoxalase domain containing 4)
- GTPBP2 (GTP binding protein 2)
- PLEKHM2 (pleckstrin homology and RUN domain containing M2)
- CZIB (CXXC motif containing zinc binding protein)
- MPDU1 (mannose-P-dolichol utilization defect 1)
- ACTG2 (actin gamma 2, smooth muscle)
- DMBT1 (deleted in malignant brain tumors 1)
- MAPK3 (mitogen-activated protein kinase 3)
- ERI3 (ERI1 exoribonuclease family member 3)
- LSM7 (LSM7 homolog, U6 small nuclear RNA and mRNA degradation associated)
- AIDA (axin interactor, dorsalization associated)
- PUS1 (pseudouridine synthase 1)
- STX10 (syntaxin 10)
- STK25 (serine/threonine kinase 25)
- KRT86 (keratin 86)
- MT1HL1 (metallothionein 1H like 1)
- PPM1G (protein phosphatase, Mg2+/Mn2+ dependent 1G)
- COMMD10 (COMM domain containing 10)
- PAAF1 (proteasomal ATPase associated factor 1)
- HERC2 (HECT and RLD domain containing E3 ubiquitin protein ligase 2)
- FMO4 (flavin containing dimethylaniline monoxygenase 4)
- MINDY3 (MINDY lysine 48 deubiquitinase 3)
- GALR3 (galanin receptor 3)
- PLEKHO2 (pleckstrin homology domain containing O2)
- RAB17 (RAB17, member RAS oncogene family)
- TYW2 (tRNA wybutosine-synthesizing protein 2)
- SLC2A10 (solute carrier family 2 member 10)
- MRPL40 (mitochondrial ribosomal protein L40)
- INPP5E (inositol polyphosphate-5-phosphatase E)
- GSTZ1 (glutathione S-transferase zeta 1)
- GBA1LP (glucosylceramidase beta 1 like, pseudogene)
- KRT34 (keratin 34)
- SLC25A22 (solute carrier family 25 member 22)
- MPV17 (mitochondrial inner membrane protein MPV17)
- RAB25 (RAB25, member RAS oncogene family)
- EXOC5 (exocyst complex component 5)
- TIMM10B (translocase of inner mitochondrial membrane 10B)
- DENND4B (DENN domain containing 4B)
- SLC4A2 (solute carrier family 4 member 2)
- CFAP298 (cilia and flagella associated protein 298)
- CCNT1 (cyclin T1)

Gene list: doxylamine-1893
